Set: BS-181
Species: Homo sapiens
Database: Enrichr library LINCS L1000 Chem Pert Consensus Sigs
Set type: genes differentially expressed after treatment with a drug or compound
Resource: https://maayanlab.cloud/sigcom-lincs/#/Download

Up-regulated or higher (245):
ACAA1, ACAT2, ACKR3, ADAMTS1, ADGRL2, ADRB2, AHR, AIMP1, AMIGO2, AMPD2, AOPEP, AOX1, AP1S1, ARNT2, ATP2B1, ATP6V0B, BACH1, BDNF, BID, BMP2K, BST2, C2CD2, CA2, CALML3, CCL20,
CCT5, CDA, CDCA4, CDCP1, CEMIP, CHODL, CIAPIN1, CKAP4, CREB1, CTPS1, CTSZ, CYB5R2, CYP51A1, DDX21, DEFA5, DHRS2, DKC1, DLD, DNAJA1, DNAJA3, DSE, DSP, DUSP3, DUSP7, EGR2,
EIF1AY, EIF3B, EIF6, ELOVL1, ELOVL6, EPN2, ETF1, ETFA, EXT1, FADS1, FBN2, FBXO21, FDPS, FERMT1, FGF2, FIS1, FJX1, FLRT3, FOXD1, FOXF1, FST, FTSJ1, FZD10, G0S2, GABRE,
GGH, GINS1, GLRX2, GREM1, GRWD1, GSTM3, HEATR3, HERPUD1, HK2, HMGCR, HMGCS1, HSPA4, HSPA5, HTR3A, HYOU1, ID1, IDI1, IFIT1, IFRD2, IL13RA2, IL1RAP, IMP3, INSIG1, IPO13, IRAK1,
IRAK3, ISG15, ISL1, KCNMA1, KDM5D, KLF10, KRT6A, KRT6B, L1CAM, LAMA3, LAMB3, LAMC2, LAP3, LCMT2, LDOC1, LGR4, LPL, LRP8, LTBP1, LY6E, LYPD3, MAF, MAPKAPK5, MBOAT7, MCL1,
ME1, MEIS1, MGLL, MKKS, MMP3, MOXD1, MRGBP, MSMO1, MT1M, MYD88, NACC2, NBL1, NCF2, NEFH, NETO2, NMNAT2, NOL11, NOP10, NOTCH2, NR2F1, NRIP1, NSDHL, ODC1, P2RX5, P3H2,
PAK1IP1, PANX1, PCNA, PDGFC, PDLIM4, PDZD2, PEA15, PGAM1, PHLDA1, PHLDA2, PI3, PKP1, PLAT, PMEPA1, PNP, PRELID3B, PRNP, PRSS3, PSMD6, PTGDS, RAB5IF, RBP1, REEP1, REG1A, REG1B,
REG3A, RIOX2, ROBO1, RPL10, RPS4Y1, RTN2, S100A11, SAMSN1, SC5D, SCG5, SCML1, SELENOT, SEMA3C, SERPINB7, SERPINE2, SFN, SFRP1, SGK1, SH2B3, SH3BGRL3, SHOX2, SIK1, SLC25A14, SLC2A1, SLC2A6,
SLC30A1, SLC38A1, SLCO4A1, SLIT2, SMG8, SNAI2, SPG21, SPRR1B, SQLE, SRM, SST, STAP2, STAT6, STK10, STK17A, TDG, TENT4A, TFRC, TGFBI, TIMP1, TLR4, TMEM158, TMEM176B, TMEM33, TMEM45A,
TNC, TNFRSF10B, TNFRSF11B, TSR1, TUBA4A, UBE2E1, UBE3C, UBR4, UCHL3, UGT2B17, USP15, UXS1, VDAC1, WASF1, WNT5A, WT1, XPO7, YRDC, YTHDF1, ZNF331

Down-regulated or lower (245):
A2M, AAMDC, ACSM3, ACTA2, ACTN1, ADD3, ADGRF5, AEBP1, AGR2, AGTR1, AKAP1, AKAP12, ALCAM, ALDH1A1, ALDH3B1, ALDH5A1, ALDH6A1, APOD, APOL3, ARHGDIB, ARHGEF6, ASPN, ASRGL1, ATP5MC2, AZGP1,
BAMBI, BGN, BIK, BPHL, C2CD5, CAMLG, CASP10, CASP2, CAST, CCDC28A, CCN2, CCNB1IP1, CD3D, CD93, CDT1, CEACAM6, CES1, CFDP1, CHMP6, CLDN3, CLDN7, CLEC11A, CLEC2B, CLNS1A, CLU,
CNN3, COG7, COL18A1, COL3A1, COL5A2, COPS7A, COX7A1, CP, CRIP1, CRISP3, CRK, CRYAB, CSNK1E, CST7, CYP1A1, CYP24A1, CYP4B1, DCUN1D4, DDAH2, DDHD2, DEPP1, DHRS3, DIAPH2, DIPK1A, DNAL4,
DRC9, E2F2, EDN1, EFHD1, EIF2S3, EIF5A, ELOVL5, EPHX1, EVL, F2R, FABP4, FBLN5, FGB, FGG, FXR1, FZD4, GABRP, GALC, GIMAP5, GLG1, GLUL, GMCL1, GNA11, GNG7, GOLGA8H,
GPRC5B, GPX4, GSTA1, GSTZ1, GYG2, GZMA, GZMB, HAUS4, HLTF, HMGB3, HNMT, HNRNPL, HSD17B11, HSPA2, ID4, IDO1, IGBP1, IGFBP2, IKZF1, INSR, IQCK, JCHAIN, KIF20A, KLHL24, KLRK1,
KRAS, KRT19, LAMP3, LBH, LCK, LDB2, LEF1, LETMD1, LTBP3, LTF, LY75, MAOA, MAP2K5, MCAM, METRN, MFGE8, MGP, MGST3, MICB, MLPH, MSX1, MTUS1, MUC5AC, MUC5B, MXRA5,
MYO6, MZT2A, NDRG2, NEBL, NEDD9, NFAT5, NFATC3, NID2, NKG7, NMRK1, NOP53, NPEPL1, NPIPA1, NPIPB3, NPTXR, NQO2, NRN1, NSA2, NTS, OARD1, OFD1, OXA1L, PDP1, PHYH, PIP,
PKIG, PLAAT3, PLCG2, PLK1, PLPP1, PLS3, PLSCR4, PMEL, PODXL, PON3, PPP2R5C, PRKCH, PROM1, PTTG1, R3HDM2, RADX, RARRES1, RASGRP1, RBKS, RBM3, RDX, RGCC, SAT1, SCGB2A2, SCNN1A,
SCPEP1, SELE, SELENOP, SERPINB9, SFRP4, SH3YL1, SIRT5, SLC26A2, SLC27A2, SLC2A10, SMCO4, SNCA, SORBS2, SPARCL1, SPTBN1, STK39, SULF1, SUPT3H, SYNE2, TBC1D4, TBC1D8, TCF4, TDO2, TF, TMC5,
TMEM135, TMEM14A, TMSB15A, TNFAIP2, TNFSF10, TP53I11, TSPAN6, TUBB2A, UCHL1, USP11, VTCN1, VWF, WSB1, YPEL1, ZBTB16, ZDHHC11, ZKSCAN1, ZNF277, ZNF91, ZW10
